ZIC4
Homo sapiens, CM4AI KOLF21J CRISPRi Gene Perturbation Atlas, Harmonizome

Up-regulated genes (263):
ABCB11 ABCC12 ABCC9 ABHD14A ACKR1 ACSL5 ADAP1 ADCY4 AGT AKR7A3 ALOX12B ALX4 AMIGO3 ANKRD55 ANPEP ANXA10 AOC1 APBB1IP APOA1 AQP4 ARHGAP36 ARHGEF15 ARIH1 ASB5 ATL3
ATN1 ATOX1 ATP1A4 BET1 BHLHA9 BTRC C1QL2 C20orf204 C6orf58 CALHM4 CAPN3 CARNS1 CCDC106 CCDC38 CCDC66 CCIN CCN2 CCN3 CD1C CD244 CD300LF CD69 CDHR4 CFAP119 CGB2
CHCHD5 CHRDL2 CIMIP2C CLDN2 CLDN5 CLEC2A CNTF COX6A2 COX8C CPB1 CSRP3 CST3 CTXND2 CYP4F22 DAND5 DDTL DEFB1 DEPP1 DESI1 DHH DMRT1 DOLK DQX1 DRD1 DUXB
EDARADD EFCC1 EFR3A ELK3 EPX ERFE ESAM ETV7 FAM151A FAM177B FAM246C FAM9B FCN3 FLRT3 FOXN4 FZD1 GABRD GARIN5B GATA3 GCH1 GEMIN5 GGN GLRA2 GLT1D1 GNRHR
GOLGA6B GPA33 GPBAR1 GRIN3A GYS2 GZF1 HBZ HECW1 HIC2 HMCN1 HMX3 HTR4 IL12A IP6K3 ITGA10 ITK KIZ KRT15 KY LCNL1 LIPI LONRF2 LRRC3C LRRN4CL LVRN
LYRM1 MAGEA2 MAGEB1 MAP2K4 MAP3K11 METTL1 MGAM2 MIA MS4A3 MUC7 MUCL3 MYL10 MYLK2 MYOZ2 NIM1K NOTUM NPFFR1 NPIPB7 NUTF2 OCSTAMP OIP5 OLAH OR13A1 OR2A12 OR4M2
OR7D2 OR9H1 OTOP3 PATE2 PAX4 PAX5 PCBP2 PCDHA2 PCDHA8 PCDHGA9 PCDHGB5 PDILT PFN4 PITX3 PLA2G4E PMP2 PNMA5 PNPLA7 POF1B POLR3GL PPP3CA PRB4 PRR11 PRR22 PRXL2A
PSORS1C1 PTH2 PTPN20 PTPN22 RAB7B RASA4B RGPD3 RHAG RO60 S100A1 SAMD7 SBSN SCN1B SCNN1A SELENOT SETD6 SGPL1 SHCBP1L SHISA9 SI SIM2 SLC22A23 SLC24A5 SLC25A34 SLC25A47
SLC2A2 SLC5A4 SLC9C2 SLCO2B1 SLPI SOD3 SOX14 SP3 SPATA6 SPEF1 SPINK4 SPMIP8 SPNS2 SRL STRADA STRC STYXL2 SULT2A1 TAS2R40 TBX20 TCEA3 TCIM TDRD10 TECTB TGFBRAP1
TGM3 TLE6 TMEM121 TMEM132E TMEM181 TMEM229A TMEM240 TMEM272 TMEM275 TMEM40 TMIGD3 TNFRSF13B TNFRSF13C TNFSF15 TNR TRADD TRAF2 TREH TTC9B UBALD1 UBE2U UMOD UPB1 VCX VN1R1
VSIG10L2 VWA7 ZAR1L ZGLP1 ZMYND10 ZNF441 ZNF516 ZNF606 ZNF705A ZNF705D ZNF770 ZPBP ZSCAN4
